GSE255432 7 V 2 IMEGLIMIN MOUSE
Mus musculus, Enrichr library RummaGEO DrugPerturbations 2025

Study: GSE255432
Set type: genes differentially expressed after treatment with a drug or compound
Resource: https://rummageo.com/

Up-regulated or higher (1007):
A4galt Aatk Abat Abca1 Abcc3 Abcg1 Abhd2 Abi1 Abi3bp Acap2 Acap3 Ackr1 Acp5 Actb Actg1 Actn1 Acvr1b Adam10 Adamts12 Adamts14 Adamts2 Adamts5 Adamtsl4 Adap2 Adcy5
Adgrb2 Adgrd1 Adgre5 Adgrg6 Adgrl1 Aebp1 Aggf1 Agps Akain1 Akap11 Alcam Aldh18a1 Aldh1l1 Aldh3b1 Alg10 Alg2 Alox5ap Alpk1 Ambra1 Amigo2 Ammecr1 Anapc2 Ankfy1 Ankrd29 Ano3
Antxr1 Anxa1 Anxa11 Anxa3 Aoc3 Ap2b1 Ap3b1 Ap3b2 Ap3m2 Apc Apcdd1 Aplf Apoe Apol6 Appl1 Arap2 Arb2a Arf3 Arfgap1 Arhgap1 Arhgdia Armc8 Arpc1b Arpc2 Arpc3
Arpc4 Arrb1 Arsg Art3 Dok1 Asah1 Asap1 Asb1 Asb3 Ascc2 Asph Aspscr1 Atf6b Atp10a Atp11a Atp1a4 Atp2a3 Atp2b1 Atp2b4 Atp5if1 Atp6ap1 Atp6ap2 Atp6v0a4 Atp8b2 Atrnl1
Atxn10 Axl B2m B3galt2 B3gnt9 Bace2 Bbs4 Bcat1 Bcl2 Bcl2l10 Bcl9 Bfsp1 Bgn Bicc1 Bicdl1 Bid Bmp1 Bmp3 Bms1 BOD1L1 Btbd8 C1qa C1qb C1qc C1qtnf1
C1qtnf7 C6 Ca1 Ca5b Cabin1 Cacna1e Cacng7 Calm1 Calm2 Calml3 Calr Camk2d Camkk1 Cant1 Capn1 Capn5 Capn7 Ca3 Casp7 Casp8 Cavin3 Cbx5 Cbx6 Cc2d2a Cc2d2b
Ccdc102a Ccdc137 Ccdc42 Ccdc50 Ccdc77 Ccdc80 Ccdc82 Ccnd2 Ccnd3 Cd2ap Cd302 Cd34 Cd44 Cd47 Cd55 Cd63 Cd9 Cdc42ep1 Cdca7l Cdk14 Cdk5rap3 Cdr2 Cenpc1 Cenpt Cep164
Cep170 Cep170b Cep250 Cep295 Cep41 Cers4 Cers5 Cers6 Cfb Cfd Cfl1 Cgref1 Chml Chmp1a Chpf2 Chrd Chrdl1 Chrna3 Chrna5 Chst1 Chst12 Chtf8 Cirop Ckap4 Cks1b
Clec3b Clint1 Clmn Clmp Clrn1 Clta Cmbl Cmip Cmklr1 Cmtm3 Cndp2 Cnpy3 Cntn2 Col15a1 Col18a1 Col1a1 Col23a1 Col3a1 Col5a2 Col5a3 Col6a1 Col6a2 Col6a6 Colec12 Colgalt1
Copa Coro1c Cpa5 Cpne2 Cpne8 Cpt1a Creb3 Crebl2 Crip1 Crlf2 Csf1r Csrp1 Ctdspl Ctps2 Ctsa Ctsc Ctsl Ctso Cxcl9 Cyb5a Cygb Cyp19a1 Dchs1 Dcn Dctn6
Dcxr Ddost Ddr2 Ddx42 Ddx54 Ddx56 Ddx6 Desi1 Dgki Dhx9 Dlgap4 Dmxl2 Dnajb11 Dnajc1 Dnajc10 Dnajc17 Dnajc3 Dnajc6 Dnajc8 Dnm1 Dock11 Dok2 Dolpp1 Dpt Dpysl3
Dr1 Dram1 Dse Dsel Dsn1 Dtx3l Dync2h1 Dynll1 Dzip3 Ebpl Ecm1 Edem1 Eef2k Eepd1 Efemp1 Egfr Ehd3 Ehd4 Lbp Ehmt2 Eid1 Eif4g3 Eif5a2 Elane Elmo3
Elovl1 Emp1 Emp2 Endod1 Endou Endov Enpp2 Enpp3 Entpd1 Entpd7 Ephx1 Epor Eps15 Epyc Erap1 Ercc3 Eri1 Ermp1 Erp29 Esm1 Espnl Ess2 Esyt1 Etv5 Eva1b
Evc2 Exoc1 Exoc2 Exog Extl3 Fads3 Fah Fam174b Fam20a Fam219b Fam234b Fam53c Fam91a1 Fancc Fancm Far1 Fbln5 Fbn1 Fbxo45 Ffar2 Fgf10 Fhip1b Fhod1 Fkbp10 Fkbp15
Fkbp8 Fli1 Flna Flvcr2 Fmn1 Fmnl2 Fmnl3 Fn1 Fndc3b Frmd6 Fstl1 Ftsj3 Fxyd2 Galnt10 Galnt4 Gamt Gas6 Gba1 Gba2 Gbgt1 Gca Gfpt1 Ggct Ggt5 Ghrh
Ghrl Glb1 Glb1l Glb1l2 Glg1 Glp2r Glra1 Gls Glt8d1 Glt8d2 Gltp Gm2a Gnai1 Gnai2 Gnai3 Gne Gng10 Gng2 Gnl1 Golm1 Golph3l Gpatch2l Gpc6 Gpr107 Gpr152
Gpr156 Gpr173 Gprasp3 Gpsm1 Gpsm2 Gpt2 Grb2 Gria3 Grin2b Gsn Gstt1 Gstz1 Gtf2b Gucy1a1 Gzmb H1f10 Hcar1 Hcar2 Hdac1 Hdgfl2 Hdgfl3 Heatr6 Hebp1 Helz Heph
Herc4 Hesx1 Hexb Hid1 Hip1 Hivep3 Hlcs Hmces Hmgn1 Hmgn2 Hmgn3 Hnrnpk Hormad2 Hoxa10 Hoxc10 Hoxc9 Hoxd10 Hoxd9 Hpgd Hprt1 Hps1 Hs2st1 Hs3st1 Hs6st1 Htra1
Hycc1 Hykk Ids Iffo1 IFI27L2 Ifi35 Ifih1 Ifngr2 Ift46 Igf1 Igfbp4 Igfbp5 Igfbp7 Igsf8 Il1r2 Il1rl2 Ilf2 Impact Ina Inhbb Inpp5f Inpp5k Iqgap1 Iqgap2 Irf7
Isg20 Islr2 Itgbl1 Itih5 Itm2c Izumo4 Jpt1 Jpt2 Kat7 Kcnt2 Kctd5 Kdelr2 Kdm4a Kics2 Kif13b Kif7 Kirrel1 Klf8 Kpna2 L3mbtl3 Lama3 Lasp1 Ldaf1 Ldb1 Lep
Lfng Lgals3bp Lhfpl2 Lhpp Lima1 Lims1 Lin7c Llgl2 Lpgat1 Lrg1 Lrrc3 Lrrk2 Lta4h Ltbp1 Lxn Ly6e Ly6h Mab21l1 Macir Magee1 Man1a Man1a2 Man1b1 Man1c1 Man2b1
Man2b2 Map1s Map3k3 Map7 Mapk7 Mapre1 Mapre2 Marcks Mb21d2 Mcam Mcph1 Mcrip1 Mdp1 Med15 Meis3 Mest Hgf Metrn Mfap2 Mfge8 Mfng Mfsd1 Mgst2 Mgst3 Mia3
Mier2 Mink1 Mmp14 Mmp2 MMP23B Mns1 Mob3a Mob3b Mgat1 Mgat2 Morn3 Mospd2 Mov10 Mr1 Mrc1 Mms19 Msmo1 Mst1r Mxra8 Mycbp2 Myef2 Myh9 Myl12b Nmi Myo9a
Myof Naaa Nae1 Naga Naglu Nans Nap1l1 Nck2 Ncstn Ndfip1 Ndrg1 Necap2 Nedd9 Nek10 Net1 Nfatc4 Nid1 Nid2 Nin Nlgn2 Nlrc5 Nmnat2 Nmral1 Nnat Nnmt
Nod1 Nono Nosip Nova1 Npdc1 Nr2f2 Nrbp1 Nrip1 Nsd2 Nsmf Nt5c Nucb2 Nucleolin Nup107 Nup214 Nup93 Oaf Oat Obi1 Ofd1 Ogfr Olfml1 Omd Opn3 Or2i1
Os9 Osbpl5 Osbpl8 Ostn P4hb Pabir2 Pabpc1l Pafah1b2 Pak2 Papss2 Paqr4 Parp14 Parp9 Pbrm1 Pcdh7 Pde7a Pdgfra Pdia3 Pdia6 Pdk3 Pdlim4 Pea15a Peak1 Pear1 Pelp1
Penk Pgghg Pgm3 Phf8 Phgdh Phldb1 Phlpp2 Phtf1 Pias3 Pigk Pigs Pigt Pip5k1c Pitpna Pkmyt1 Pkp1 Pla2r1 Plagl1 Pld1 Pld2 Plekhj1 Plekho2 Plin4 Pllp Plp2
Plppr3 Pltp Plvap Plxdc2 Plxna3 Pmepa1 Pmfbp1 Podn Pola2 Polr2a Polr3h Ppib Ppp1r18 Ppt1 Prdx4 Prelid1 Prkca Pkd1 Procr Prpf31 Prpf40a Prps1 Prps2 Prpsap1 Prr12
Prr13 Prr16 Prr5 Prr5l Prrc1 Prrc2b Cap1 Prtn3 Psat1 Psen1 Psen2 Psma1 Psma8 Pspc1 Ptbp1 Ptchd4 Pgf Ptgs1 Ptk2b Ptpre Ptprf Ptpro Ptprs Pxdn Pxmp2
Qpct Qsox1 Rab32 Rab33b Rab4b Rad18 Rad50 Ralgds Rap1b Rap1gap2 Rap2b Rara Rarres2 Rasa2 Rasa3 Rasa4 Rbl1 Rbm3 Rbm34 Rbms3 Rbpj Rcn1 Rcn2 Rcn3 Rd3
Recql Reep2 Reep4 Ret Retn Rgs19 Rgs7bp Rgsl1 Rhbdl1 Ric8a Ripk1 Ripk2 Rnasel Rnf135 Rnf145 Rnf181 Rpap3 Rpl41 Rpn1 Rpn2 Rps27a Rrad Rrbp1 Rrp1 Rrp7a
Rtl6 Runx2 Rusf1 Rxra S100a6 Sae1 Sap30bp Scamp5 Scara5 Scel Scn7a Sdc2 Sdccag8 Sdf4 Sec16a Sec16b Sec22c Sec24d Sec61a1 Selenos Sema5a Sema6d Septin5 Serinc3 Serpinb10
Serpine2 Serpinf1 Serping1 Sesn3 Setd7 Setdb2 Sfrp5 Sfxn2 Sfxn3 Sgsh Sh2d3c Sh3gl1 Skic2 Slamf9 Slc22a14 Slc25a10 Slc25a14 Slc29a3 Slc2a13 Slc30a7 Slc35a2 Slc35b2 Slc35b4 Slc35e3 Slc36a4
Slc38a6 Slc39a10 Slc41a2 Slc4a11 Slc4a2 Slc4a7 Slc67a1 Slc71a2 Slc75a1 Slc7a10 Slc7a1 Slc8a1 Slco2b1 Slco3a1 Slit3 Slx9 Smarca2 Smarcc1 Smim1 Smim14 Smoc1 Snapc3 Sncg Snd1 Snrnp70
Sntg2 Snx11 Snx4 Spata6 Specc1l Spon1 Sra1 Srd5a3 Sri Srpk2 Srpx2 Srsf5 Ssh3 Ssr1 St3gal2 Stam2 Stambp Stambpl1 Stard3nl Stat6 Stc2 Steap2 Stt3a Stx16 Stx1a
Stx2 Sucnr1 Suco Sufu Sulf1 Sult1a1 Supt5 Synj1 Synpo2 Tab3 Taf1b Tagln Tagln2 Tapbp Tbc1d2b Tbcel Tbrg1 Tcaf1 Tcerg1l Tcf20 Tcf7l2 Tctn1 Tekt1 Tenm4 Tex9
Tfpi Tfpi2 Tgfbi Thbs2 Thbs3 Thsd7a Timp2 Tirap Tle3 Tlk1 Tll1 Tln1 Tm4sf5 Tm9sf3 Tmed9 Tmem165 Tmem175 Tmem176b Tmem18 Tmem181a Tmem248 Tmem263 Tmem43 Tmem50a Tmem63a
Tmsb10 Tmx3 Tnfaip2 Tnfrsf8 Tnip1 Tns3 Tomm34 Topaz1 Tor1b Tor3a Tpm4 Tpr Trafd1 Tram2 Trh Trim14 Trim35 Trim47 Trim68 Trip12 Trpv1 Tshr Tspan13 Tspyl2 Tsr1
Tsr3 Ttc13 Ttc3 Ttc39a Tuba1a Tuba1b Tuba1c Tubb4a Txndc11 Txndc16 Txndc5 Ubald2 Ube2j1 Ube2z Ubqln2 Uggt1 Uimc1 Upf2 Usp12 Usp34 Usp35 Usp6nl Vhl Vsir Vsnl1
Wasf1 Wdpcp Whamm Wif1 Wnt10b Wnt11 Wnt2 Wsb1 Wt1 Xpa Xtbd1 Yeats2 Ywhah Ywhaz Zbtb14 Zbtb4 Zc3h7a Zdhhc13 Zdhhc24 Zfp207 Zfp385a Zfp512b Zfp90 Zfyve27 Zmat3
Zmpste24 Zmym4 ZNF221 ZNF605 ZNF782 Znrf2 Zyx

Down-regulated or lower (644):
Aars2 Abca2 Abcb8 Abcc9 Abcd3 Abhd11 Abhd17c Acaa2 Acaca Acacb Acad10 Acad11 Acadl Acadm Acads Acadvl Acat1 Acly Aco2 Acot11 Acot13 Acsf3 Acss1 Actr1b Adck1
Adissp Afg1l Afg3l2 Agl Agpat3 Ahcyl1 Aifm1 Akap1 Aldh4a1 Aldh9a1 Alkbh7 Ank Ankrd52 Ankrd9 Ano1 Apba3 Apela Aph1a Apoo Arfgef2 Aspa Atp4b Atp5f1a Atp5f1b Atp5f1c
Atp5f1d Atp5f1e Atp5me Atp5mf Atp5mg Atp5mj Atp5mk Atp5pb Atp5pd Atp5po Atp6v1d Bbln Bbof1 Bckdha Bckdk Bcs1l Bmal2 Bola3 Btbd6 C1qbp Cabcoco1 Card19 Ccl27a Ccs Cdc34
Cdip1 Chchd10 Chchd3 Chchd4 Chkb Ciao2a Ciao3 Ciapin1 Cidea Cisd3 Clic5 Clpb Clpp Clstn3 Cmc2 Cmtm4 Cntnap1 Coa5 Coasy Col27a1 Comtd1 Cops7a Coq10a Coq2 Coq4
Coq5 Coq6 Coq7 Coq8a Coq9 Cox10 Cox11 Cox14 Cox17 Cox4i1 Cox5a Cox5b Cox6a1 Cox6b1 Cox6c Cox7a1 Cox7a2 Cox7b Cox7c Coxfa4 Cpt1b Cpt2 Crat Crls1 Cryz
Cs Csnk2a1 Csrp2 Cyb5d2 Cyc1 Cyp2u1 D2hgdh Ddhd2 Ddo Ddt Decr1 Decr2 Dis3l Dlat Dlg1 Dap3 Dlst Dnaja3 Dnajc11 Dnajc15 Dnajc28 Dnpep Dusp28 Ech1 Echdc3
Echs1 Eci1 Eci2 Ecsit Edf1 Egln1 Eif2b4 Eif4ebp2 Elac2 Elovl6 Emc10 Endog Entpd5 Hlf Eral1 Esrra Esrrg Etfa Etfb Etfdh Etfrf1 Fabp3 Fahd1 Fam162a Fam185a
Fars2 Fasn Fastk Fastkd1 Fastkd2 Fem1a Fer1l6 fh Fkbp4 Flad1 Flcn Fmc1 Fnip1 Foxred1 Fuom Gabarapl2 Gabpa Gadd45gip1 Ganc Gapdh Gas1 Gatd3a Gbe1 Gfm1 Gfm2
Ghitm Cycs Gmnn Gmpr Gmps Gnas Gpam Gpd2 Gpr137 Grpel1 Grsf1 Gsk3a Gtf2h3 Guf1 H6pd Hadh Hadha Hadhb Hagh Hapln4 Hccs Hdac6 Hdhd2 Hebp2 Hemk1
Hibadh Hibch Hint1 Hint2 Hk1 Hsp90ab1 Hspa4l Hspa9 Hspd1 Hspe1 Hyal1 Iars2 Idh2 Idh3a Idh3b Idh3g IFI27L2 Il15ra Ilrun Immp2l Immt Impa2 Ipo8 Irak1 Isca1
Isca2 Bri3 Itpr1 Itpr2 Itprid2 Josd1 Kcmf1 Kctd1 Kdg4 Khdrbs3 Khsrp Sco1 Klc2 Klc4 Kxd1 L2hgdh Lactb2 Lars2 Ldhb Ldhd Dld Letm1 Letmd1 Lgr6 Lipt1 Lmf1
Lonp1 Lrpprc Lrrc15 Lurap1 Lyrm7 Macrod1 Gck Mapkapk2 Mapre3 Mapt Mcat Mcee Mcrip2 Mdh2 Me3 Mecr Mettl22 Mff Mgme1 Mgrn1 Micos10 Micos13 Mief1 Mief2 Mims1
Mindy2 Mipep Mix23 Mkks Mlxipl Mlycd Mmaa Mpc1 Mpnd Mpped2 Mroh1 Mrpl10 Mrpl12 Mrpl13 Mrpl14 Mrpl15 Mrpl16 Mrpl18 Mrpl21 Mrpl3 Mrpl30 Mrpl34 Mrpl35 Mrpl36 Mrpl37
Mrpl38 Mrpl39 Mrpl4 Mrpl42 Mrpl43 Mrpl45 Mrpl46 Mrpl47 Mrpl55 Mrpl58 Mrpl9 Mrps15 Mrps16 Mrps17 Mrps18a Mrps2 Mrps23 Mrps24 Mrps27 Mrps31 Mrps33 Mrps35 Mrps5 Mrps9 Mrs2
Msi2 Msra Mtch2 Mterf4 Mtfp1 Mtif2 Mto1 Mtres1 Mtx3 Mul1 Myo5a Myo5c Nadk2 Nampt Naxe Ncbp2as2 Ndrg3 Ndufa1 Ndufa10 Ndufa11 Ndufa12 Ndufa13 Ndufa2 Ndufa3 Ndufa5
Ndufa6 Ndufa8 Ndufa9 Ndufab1 Ndufaf1 Ndufaf4 Ndufaf5 Ndufaf6 Ndufaf8 Ndufb1 Ndufb10 Ndufb11 Ndufb2 Ndufb4 Ndufb5 Ndufb6 Ndufb7 Ndufb8 Ndufb9 Ndufc1 Ndufc2 Ndufs1 Ndufs2 Ndufs3 Ndufs4
Ndufs6 Ndufs7 Ndufs8 Ndufv1 Ndufv2 Ndufv3 Nectin2 Neurl4 Nfyc Ninl Nipsnap2 Nop10 Npy4r Nrp2 Nsun4 Nudt12 Nudt13 Nudt14 Nudt15 Nudt6 Nudt8 Oaz1 Ogdh Opa1 Oplah
Otop1 Oxa1l Oxld1 Oxnad1 P2rx6 Pabpc4 Pald1 Pank1 Parm1 Parp6 Paxx Pcca Pde4a Pde4d Pdha1 Pdhb Pdhx Pdk2 Pdp2 Pdpr Pebp1 Perm1 Pex11a Pex5l Pex6
Pex7 Pfkl Pgam1 Pgap4 Pgk1 Phb1 Phb2 Phospho1 Phpt1 Phyh Pi4ka Pigq Pih1d1 Pkm Pkn1 Pla2g7 Plbd1 Plin5 Plpbp Pm20d1 Pmpcb Pnkd Pnldc1 Polr2m Polrmt
Pomgnt1 Ppa2 Ppara Ppargc1a Ppargc1b Ppif Ppp1r3b Ppp1r3c Ppp5c Ppp6c Pptc7 Prdx3 Prelid3b Psmb3 Ptcd3 Ptges2 Ptgr3 Pttg1 Pygl Pyurf Qrsl1 Rab3ip Rab5if Rab6b Rabggtb
Rarb Rdh13 Retreg3 Rfk Rgl3 Rhot2 Rilp Rmdn1 Rmdn3 Rmnd1 Rnf152 Rnf182 Rnf212b Rps27a Rps6kl1 Rspo4 Rtn4ip1 Ruvbl2 Rxrb S100a1 S100b Samm50 Sar1b Sco2 Sdha
Sdhb Sdhc Sdhd Sdr39u1 Sec31b Sirt2 Sirt3 Slc16a1 Slc19a1 Slc25a11 Slc25a19 Slc25a20 Slc25a34 Slc25a35 Slc25a39 Slc25a42 Slc25a5 Slc25a51 Slc4a4 Smim20 Smyd4 Sod2 Sox6 Spef1 Spg7
Srarp Srr St6galnac6 Stard7 Stip1 Stoml2 Stradb Sucla2 Suclg1 Suclg2 Suds3 Suox Supv3l1 Syndig1 Syngr1 Taco1 Tada2b Tars3 Tatdn3 Tbc1d20 Tbrg4 Tcaim Tecpr1 Tfb2m Thap4
Them4 Thrsp Timm10 Timm21 Timm44 Timm50 Timm9 Timmdc1 Tkt Tle5 Tmem106b Tmem143 Tmem147 Tmem201 Tmem250 Tmem37 Tmem38b Tmem53 Tmem70 Tmem74b Tmem79 Tmem94 Tomm22 Tomm40l Tomm5
Trappc8 Trim2 Trmt2b Tsfm Ttc22 Tuba8 Tufm Twnk Txn2 Txnrd2 Ubac1 Ube2b Ube2f Ube4b Ubiad1 Ubqln4 Ubxn1 Uck1 Ucp1 Ugp2 Ulk1 Uqcc1 Uqcc2 Uqcc3 Uqcr10
Uqcr11 Uqcrb Uqcrc1 Uqcrc2 Uqcrfs1 Uqcrh Uqcrq Vdac2 Vipas39 Vps33a Vps37a Vwa8 Wars2 Xrcc6 Yars2 Ybx2 Zfp691 Zfp768
